Organism: Homo sapiens
Source: Enrichr library LINCS L1000 Chem Pert
Set type: genes differentially expressed after treatment with a drug or compound
Resource: https://clue.io/

Up-regulated or higher (172):
AASS, ABCA5, ABCA6, ACTG1, ADA, ADCYAP1, ADGRE5, AIRIM, AK2, AKIRIN2-AS1, ALG12, AMDHD2, ANKRD10, ANKRD17, ANKRD6, ANP32A, ANXA4, AOC4P, AOX1, AP2S1, APOO, AQP1, ARHGAP33, ARHGEF3, ARID1A,
ASIC2, ASMTL, ATP2B3, BAP1, BCL7C, BCLAF1, BRCC3, BTD, BTN2A2, C11orf71, CACNA1B, CACNA1D, CACNA1G, CALCA, CAPN10, CASP10, CASP6, CCDC59, CCL25, CCND2, CCR9, CD209, CD44, CD84, CDC40,
CEP104, CEP83, CETN1, CFH, CHD8, CKB, CNOT6, CNPPD1, COBL, COL1A1, CPLX2, CRIPT, CT62, CTBP1, CTTN, CXCR3, CYLD, CYP46A1, DCTD, DGCR8, DICER1, DKFZP434A062, DNAAF2, DPM2, DSTN,
DSTNP2, DUT, DYRK2, EAF2, ECH1, EDEM3, EEF1E1, EGFR, EPHX2, FAM168B, FAM174C, FGF5, FOXC2, G3BP1, G6PC2, GABRB2, GADD45A, GCFC2, GPR107, GRN, GUCY1B1, GUCY1B2, HCG4B, HDGFL3, HEMK1,
HFE, HGD, HLF, HNF4A, HNF4G, HNRNPF, HSP90B1, HSPH1, IGHM, IL16, ITIH4, JPT2, KAT8, KCNK1, KLHL21, KRT5, L1CAM, LAMP2, LAP3, LDB3, LOXL1, MBNL1, MCFD2, MELK, MLNR,
MVB12B, NABP1, NFKBIA, NHLRC2, NIPSNAP1, NOP14-AS1, NUDT7, OTOF, P4HA2, PCLAF, PCM1, PKP3, PLPBP, PNP, POU5F1P4, PRCP, PRDM11, PRKAG2, PROS1, PRPF18, PSMB5, PSMD9, PTGES, PTK2B, PTMA,
PTPRF, PWP1, RAB5A, RAD50, RAP1GAP, RBMS1, REG1CP, RHOV, RNF24, SMC1A, SRSF11, SYK, TAF1A, TALDO1, TANC2, TBC1D1, TLCD3A, UBE2C, UBQLN2, UTP14A, VWA7, ZC3H7B

Down-regulated or lower (140):
AASDHPPT, ABCF3, ACTB, ADAM5, ADI1, AFF1, AGPAT1, ALAD, ALDH9A1, ALDOA, ALDOC, ALOX5, ALPK3, AMH, ANKLE2, ARAP2, ASB4, ASMT, ASRGL1, ATP2A3, ATP2C1, ATP6V1D, B9D1, BABAM2, BBIP1,
BHLHE41, BID, BLMH, BLNK, BLOC1S1, BRINP3, BZW1, CACNA1I, CALR, CAPN3, CASP2, CCT3, CD3G, CD4, CD7, CDC14A, CDH18, CELSR2, CES3, CHD3, CHEK1, CHMP2B, CLEC1B, CLSTN1, CLTCL1,
CNTNAP1, COASY, COL1A1, COPB2, CPOX, CRISP3, CRYBB1, CSTF1, CTNNA1, CXCL2, DAXX, DBP, DCAF8, DDX6, DEGS1, DSP, DST, DUSP3, DYNLL1, EFCAB14, EFNB1, ELAVL1, ELK4, ELP5, ERG28,
EVA1B, EXOC2, EZR, FAM149A, FAM8A1, FBRS, FIP1L1, FKBP1A, FKBP4, FLAD1, FOXK2, FSCN3, GABRP, GFI1B, GNPAT, GPD2, GPR161, GRID2, GRK4, GRM4, GUCY1A2, H2BC8, HESX1, HMGN5, IGF2R,
IGHM, IKBKE, LBR, LINC03124, LRP10, LRRC15, MAP4K4, ME2, MEST, MNAT1, MSH6, NET1, NOP14-AS1, OXA1L, PIN1, PLA2G4A, PLSCR1, POP4, PPAT, PPIC, PPID, PTPN13, PUM2, RIGI, SATB1,
SHLD2, SKIC8, SLF2, SPAG7, STAT5B, STX4, TM4SF1, TMCO1, TXNL4B, UFM1, USP14, ZNF783, ZNF79, ZNHIT2, ZNHIT6

Gene set: CPC014 MCF7 24H-BRD-U86922168-10.0
